Gene set: Genes Up-Regulated In Friedreich Ataxia Markers In Lymphoblast Cells GSE5040
Species: Homo sapiens
Database: Enrichr library HDSigDB Human 2021
Study: GSE5040
Set type: gene signatures collected for Huntington's disease research
Resource: https://www.hdinhd.org/

Genes (24):
- COL5A1 (collagen type V alpha 1 chain)
- CRYM (crystallin mu)
- FARP1 (FERM, ARH/RhoGEF and pleckstrin domain protein 1)
- FXYD2 (FXYD domain containing ion transport regulator 2)
- HLA-DQA1 (major histocompatibility complex, class II, DQ alpha 1)
- HLA-DQA2 (major histocompatibility complex, class II, DQ alpha 2)
- HLA-DQB1 (major histocompatibility complex, class II, DQ beta 1)
- HLA-DQB2 (major histocompatibility complex, class II, DQ beta 2)
- IGHM (immunoglobulin heavy constant mu)
- IGKC (immunoglobulin kappa constant)
- IGKV1-12 (immunoglobulin kappa variable 1-12)
- IGKV1-33 (immunoglobulin kappa variable 1-33)
- IGKV1-8 (immunoglobulin kappa variable 1-8)
- IGKV1D-33 (immunoglobulin kappa variable 1D-33)
- IGKV1D-43 (immunoglobulin kappa variable 1D-43)
- IGKV1D-8 (immunoglobulin kappa variable 1D-8)
- IGKV1OR2-108 (immunoglobulin kappa variable 1/OR2-108 (non-functional))
- IGKV4-1 (immunoglobulin kappa variable 4-1)
- LIN7A (lin-7 cell polarity scaffold A)
- RBPMS (RNA binding protein, mRNA processing factor)
- RNF157 (ring finger protein 157)
- TNFRSF21 (TNF receptor superfamily member 21)
- XCL1 (X-C motif chemokine ligand 1)
- XCL2 (X-C motif chemokine ligand 2)
